Organism: Homo sapiens
Source: Enrichr library LINCS L1000 Chem Pert
Set type: genes differentially expressed after treatment with a drug or compound
Resource: https://clue.io/

Up-regulated or higher (114):
ABI2, ACOX3, ADCY2, AGO2, AKIRIN2-AS1, AKR1A1, AKR1C2, ANGPT2, APOBEC3A, APOBEC3B, ASRGL1, ATP6V0E1, BATF, BCL6, C5, CACNA1D, CACNB2, CALU, CAPRIN1, CAV2, CBFA2T2, CBLL1, CCDC22, CCKAR, CCL25,
CCNA2, CDC20, CDH3, CDHR1, CDK4, CIB2, CLASP2, CLEC4A, CLPX, COL1A1, CORT, COTL1, CPD, CRBN, CREB1, CRTAP, CST8, CYP1A2, CYP2C9, CYP2E1, DAZAP2, DHRS7, DLGAP4, DNMT3L, DPM2,
DSG2, DTL, EIF3J, ELAVL1, ELP4, EP400, ERLIN1, ETV2, EZH1, FAM53C, FBXO24, FBXO9, FOXI1, FRS2, FSCN1, FZD3, GNL3L, GTF2H2B, GUCY1B1, HIGD2A, HTR5A, HUS1, IDUA, IFNAR1, INF2,
ITGA10, ITGB5, KIAA0753, L1CAM, LINC03124, LMF1, LMO4, LOX, LRPAP1, LSM14A, MAMLD1, MARS1, MRM2, MVB12B, NAXD, NOTCH1, OAT, PKP3, PNLIPRP2, POLD4, PPIA, PRDM10, PROS1, PTK2B, PTP4A2,
RAP1GAP, SDHAF3, SSBP2, STK10, SYK, SYNGR3, TAX1BP1, TBC1D1, THAP11, TIMP3, TJP1, TRIM13, TRMO, XK

Down-regulated or lower (197):
CNN3, H2AC8, PTPN21, ARHGEF40, APAF1, GFI1B, CDKN1C, UBE3C, LAGE3, ARMC8, ASGR1, PPWD1, ADAMTS2, DAXX, FOLH1, ADCK2, HCN2, BCL2, CDKL5, GOLGB1, GAS7, GTF2A1, XBP1, RPL39L, AKTIP,
GABRA5, ALOX12, ADAM3A, GK, CRK, ALOX12B, PTPRC, COBLL1, RASA1, H2AC6, RRN3, CDC14A, IARS2, COX5B, QTMAN, AVEN, INPP1, CUL4B, GNB3, ALX3, DNAAF1, CIAO3, CCDC40, CCPG1, ALDH6A1,
C1orf21, APOA1, CD84, IL1B, YKT6, BRAP, GDF2, CSGALNACT2, ARHGAP15, DNAJC1, LINC01565, CES3, EGFR, ADCY2, ARAP3, COPE, HMGCS1, H2AC4, APPBP2, ASTN1, CABP1, CAPRIN1, ACSBG1, BTN3A1, PDE4DIP,
HS6ST1, EIF4EBP1, FBXW4P1, LSR, FXYD7, SATB1, C7, NRP1, CDC16, ARHGAP25, FRAT2, FGFR2, ATP6V1D, ACTB, SLC37A4, ITCH, LAMA3, AMD1, GML, TIMM17B, HTRA1, SACK1E, GTF2E2, FRAT1, FUBP1,
ENPP1, PCMT1, ARL1, ARHGAP26, AKR1C1, AURKA, ADCY1, GM2A, ASNS, AMH, HAMP, PSME2, CALU, CYP2C9, RAI14, ANKHD1, CACNB1, ADAMTS9, IKBKE, HROB, CAPNS1, GABRG2, ADAM5, CCDC28A, ACTA1,
CHST3, CD47, COL4A6, CD55, CDH18, BTD, BACH1, AP4S1, ZNF862, FXYD3, CCDC33, ADGRE3, HMG20B, BRD4, C22orf46P, ATP8B2, ZC2HC1C, DCAF13, GPX7, HLA-DMA, PIGF, CETP, DEGS1, RAB31, CLSTN1,
GUCY1A2, GMIP, KIF14, PPP1R13B, JMJD6, DPYD, DLX4, AMBRA1, GAST, PAFAH1B3, ATP8B4, FERMT2, ASB1, COL5A1, TGFB1, DUSP3, AAK1, ALAD, ADRB2, ADGRA2, DDX27, RPN1, PAICS, TNIP1, BCL7A,
HIVEP2, CNOT4, OXCT1, ESRRA, KHDC4, API5, CRB1, TRAM2, HOXC4, ADAMTS7, ANKRD12, CHD9, CD164, DOT1L, NENF, GPM6A, STAT5B, CACNA1I, DCAKD, ACOT7, CADM4, BCL6

Gene list: CPC003 HCC515 24H-nnc 55-0396 dihydrochloride-10.0
